Cell-essential and growth restrictive genes in BC-3
Homo sapiens, BioGRID ORCS

Genes with a significant Mageck neg score are cell essential in the BC-3 cell line|Genes with a significant Mageck pos score are growth restrictive in the BC-3 cell line

Cells: BC-3 (Primary Effusion Lymphoma Cell Line)
Setup: Timecourse, 18 Days
Phenotype: cell proliferation
Library: GECKO v2 (CRISPRn, knockout, Cas9)
Format: Pool, positive and negative selection
Genes scored: 21915
Analysis: MaGeCK
Hit criterion: Score.2 (FDR) < 0.05
Study: Manzano M (2018), PMID 30111820

Hits (644):
HSPE1, SPDYE5, RPL34, SPDYE2, SMU1, LONP1, SPDYE2B, TEDC1, RPS19, SDHD, HSPA8, PTPN23, MYBL2, PHB1, MYC, PHB2, U2AF2, SOD2, RPL30, GAPDH, UBE2I, RPL32, SPC24, SRM, UBL5,
IMPDH2, PDCD2, PTPMT1, 100302165, IMP4, NPIPB3, ATP6V0C, EIF1AX, GRPEL1, FOXD4L4, HCFC1, TICRR, DTYMK, CCT4, CHEK1, ATP6AP1, PPP4C, BATF, RPS5, PSMB3, ECD, AGAP5, HEATR1, UBE2M, RPL28,
PKMYT1, USP17L11, ATP1B3, SLC25A26, MRPL57, WDR82, TRAIP, YBX1, RPS18, CDIN1, RPL3, MIR6859-1, RPL17-C18orf32, CFL1, RPS29, GOLGA6L1, RPL18, MARCHF5, USP17L17, SULT1A4, RPL38, KEAP1, NFS1, POLR2D, NSMCE1,
ATP5PB, MRPL39, USP17L22, RPS11, PPAT, SYVN1, RPL4, GPX4, RPS27, RPS4X, FDX1, SNAP23, MIR3135B, CTDP1, RPL23, PHIP, PSMA6, LSM2, CCT8, EIF3I, EIF2B4, TPI1, AGAP7P, 102465752, PRPF19,
DARS1, AP2S1, MIR1299, RACK1, RPL15, PFN1, MED14, NAA30, CCNA2, UPF1, EEF1A1, PABPN1, IARS2, RPL12, CRCP, SF3B5, LSM11, AGAP6, ANAPC5, RTF1, TUBB, EIF6, RPS10-NUDT3, TRMT112, SART3,
NELFB, SLC25A22, POP5, MIR6859-2, ISCA2, SDAD1, ATPAF2, SPDYE6, TOP2A, RFC5, PSMD3, NLE1, RBMX, WEE1, PPP2CA, PSMD8, GOLGA6L4, AHCY, G6PD, NDUFS5, COX17, ANAPC4, DUT, MIR3929, PGAM1,
WDR33, RCC1, PSMA3, BRF1, LENG1, WDR1, MRGBP, USP17L18, BCL2L2-PABPN1, RPL9, RPS17, YARS2, PSMD1, RPL10, SMC1A, CDAN1, SNRPF, PSMD14, ABT1, RPL13A, SARS1, RABGGTA, CDK4, EIF1, NPIPB5,
MRPL36, LIAS, CTAGE4, BARD1, NDUFS2, AGAP4, TMEM119, SEC61B, RNPS1, DDX49, NUP93, EIF2B2, MIR6859-3, SYS1, SAP18, PPAN-P2RY11, USP17L21, REEP6, RFK, RRP9, USP17L20, RPA2, PLK1, VPS28, PPIAL4A,
MCM6, COPA, H2AC14, CDIPT, GABPA, MIR663A, SOD1, MIR663B, COQ2, ANAPC2, RPS15A, RUVBL1, MRPL53, RPL17, MIR8086, METTL17, OSGEP, IPO9, DNLZ, CCT2, HSD17B10, ELP3, XRN1, MARS2, SPOUT1,
CDC20, INTS15, DAGLB, MFN2, H2AC13, WASHC1, ATP5ME, WDR43, CTU2, RAN, NDOR1, RASA4B, METTL1, LIPT1, BRIX1, MRM2, HNRNPK, BUD31, ATP6AP2, RPS14, RPS15, WDR74, NOL6, FDXR, RBM17,
RPL18A, POLR3B, POLRMT, PSMC5, MRPL34, EXOSC8, RPL37, SNRNP35, CTAGE15, NDUFV1, USP17L19, AFG2A, CHMP2A, OR4F4, CCT3, DUX4L8, YTHDF2, WDR59, SRSF2, SMG7, MIR8078, 100616233, KPNB1, NAE1, RPL23A,
USP17L15, MYH9, USP17L27, SF3B1, PPIAL4G, LINC03124, SMC4, LSM4, SNRNP70, PSMB1, RPL10A, GOLGA6L10, FBL, PPAN, MRPS21, SPATA31A7, TOMM22, DHX15, RPS7, POM121C, GEMIN5, CTU1, PDXK, NDUFB2, DONSON,
VCP, SRP14, LTV1, ATAD3A, RPUSD4, AGAP9, SNRPC, RPL13, USP17L12, FAM157A, PCID2, FAM86B1, GOLGA6L22, HNRNPL, EMC6, USP17L25, POLD3, HARS1, CNOT3, ARL2, TMPRSS9, USP17L24, POLR2C, MED30, MRPL3,
ARFRP1, SARS2, TIMM23, RPL39, ATP5MF, NR2C2AP, PES1, TIMM13, RPF2, FABP5, RIF1, ELP6, MAD2L2, MIR4472-2, NCOA2, ARGLU1, RPL6, RPL26, DDX47, RPS24, SRP9, RPL37A, SCAP, TP53RK, CDC23,
PGA4, KTI12, MRPS12, DDX20, ZNHIT2, RANGAP1, RSL24D1, UBE2J2, HAUS3, TRAPPC8, PTTG1, USP17L26, DIDO1, GEMIN8, PGA5, EXOSC2, SEPHS2, RASA4, NBPF15, CSH1, SLX1A, CFAP298, GMPPB, SNRPG, MAT2A,
SUMO2, CTPS1, NPIPA5, UBE2D3, PGS1, TBL3, CPSF3, NELFCD, FSAF1, UFD1, PCNA, MED12, UTP15, MED8, SMC5, RPS28, GOLGA6L6, PSMD12, FDX2, POLR2L, SRSF11, UXT, CLTA, UQCR10, WDR18,
MIR1304, DNM2, RPS26, TBC1D3F, SSU72, CDC16, SFPQ, TUBG1, 100616298, RPN1, PSMG4, CYCS, DARS2, RPL11, MRPL38, NRDC, PYROXD1, MIR6791, BIRC5, TKT, SPDYE1, MTOR, HAUS7, GOLGA6D, PMPCA,
DKC1, POLR2E, 100500815, POTEM, USP17L13, POTEE, COPB2, POLR2J3, POLD1, STXBP3, POLR3A, DMAP1, IRF4, EXOSC1, PRC1, MCM5, YKT6, COQ4, MIR3180-5, TAMM41, TAF8, NDUFAF3, GFER, HNRNPU, HINFP,
HAUS5, DPAGT1, ALAS1, NARS2, TRIR, SRSF7, USP17L28, UBA1, CIAO2B, GTF3C1, DAD1, PSMD2, RPS8, DDX56, 100422970, GOLGA6L9, GINS2, HDAC3, KLF1, TEN1, OR4F17, ALDOA, DHODH, REV3L, RPS21,
SNW1, PSMC3, CDK1, LETM1, MED19, LYZL2, CAPZB, CYB5B, YARS1, NIP7, SEC61A1, PPCDC, RPA3, RMP64, ELP5, PSMC2, RPL8, HLA-A, MAD2L1, SPATA31A5, EIF3D, CCT6A, 100302273, RNF113A, GNL2,
UBE2C, ZNG1B, GTF2H2C, BANF1, TTC7A, MRPL4, NCAPG, ATP5F1A, TUFM, CENPW, DDX24, GNL3, SETDB1, ALG2, CAD, NSUN4, PPP1CA, PRMT1, PTPA, RPLP0, SCFD1, STYX, MRPS14, GOLGA6A, FLCN,
MRPS31, TAF5L, USP19, NDUFA3, MCM2, SNRPB, POLR1B, SNRPD1, DDX42, MRPS28, GINS3, MED10, CENATAC, TCF3, EIF2S3, TMEM223, GCLC, SYMPK, ROMO1, PSMA7, ENO1, RPS9, FOXD4L6, PGA3, CARS2,
ITPK1, AK6, HYPK, RNF103-CHMP3, SEC13, ATP6V1G1, DDX21, USP17L4, YJU2, POLR1H, UBTF, DBR1, NFYC, RPA1, BCAS2, RBM14, ZNG1F, SF3B4, ZNF573, EEF2, SUPV3L1, RPS3A, UQCRC2, GTF3C5, PHF23,
MSTO1, SNRNP200, NOMO1, SFSWAP, EIF4A3, IDH3A, RBM8A, NOMO2, RPS10, 693151, GPHRB, PRPF38B, KDM2A, CPSF4, SDHC, SCD, TARS1, MTRNR2L1, PSMA4, ZNF217, NSMCE2, GUK1, MVK, FCGR1A, NAA38,
ASH2L, WDR77, SNAPC4, PRAMEF17, ATP6V0B, KAT8, AFG2B, FAM157B, DDX27, TRIP13, TBP, TADA1, SF1, HYOU1, EHMT1, HTATSF1, MBD3L3, AIRIM, POLR1E, PSMA5, RNASEH2C, ELOB, RBM14-RBM4, MEF2D, EXOSC5,
NDUFA2, THOC3, SBNO1, GNG5, BOP1, VPS25, DCPS, PSMD13, PCYT2, POLR3H, NUP43, MIR3159, NUCLEOLIN, MIR3180-4, MIR6511B2, MIR483, MIR4448, MIR6738, MIR3156-2
